Organism: Mus musculus
Source: Enrichr library HDSigDB Mouse 2021
Set type: gene signatures collected for Huntington's disease research
Resource: https://www.hdinhd.org/

Genes (1744):
Abca13 Abca7 Abcc10 Abcc12 Abcc8 Abcc9 Abcf1 Abhd14b Abi2 Abi3bp Abitram Ablim2 Acadm Acan Acat2 Acbd4 Acbd6 Acd Ackr2 Acly Acot1 Acot7 Acsl5 Acta1 Actl6b
Actn2 Actn4 Actr10 Acvr1c Acvr2b Acvrl1 Acy1 Acy3 Adam22 Adam23 Adam9 Adamts16 Adap1 Adck1 Adcy2 Add3 Adgrb2 Adi1 Adk Adnp Adora1 Adora2a Adora2b Adprh Adra2c
Aebp2 Aff4 Afmid Agap2 Agfg2 Agpat3 Agtrap Ahi1 Ahsa1 Aida Aip Ak8 Akap1 Akap9 Akr1a1 Akr1b7 Akt3 Alg11 Alg2 Alg3 Alk Alkbh3 Alkbh7 Alpl Ank3
Ankrd13b Ankrd35 Anks3 Anln Ano10 Ano2 Anp32e Antkmt Anxa2 Anxa4 Anxa5 Ap1s1 Ap2a2 Ap3b1 Apobec1 Apoc1 Apod Aqp4 Araf Arel1 Arg2 Arhgap20 Arhgap25 Arhgap27 Arhgap32
Arhgap6 Arhgef2 Arid3b Arid5b Arl11 Arl2bp Arl3 Arl5a Armc8 Armc9 Armcx1 Armcx5 Arpc1b Arpp21 Arrb1 Arrdc1 Arrdc4 Arsb Asb2 Asic1 Aspg Asphd1 Asphd2 Ass1 Atad1
Atat1 Atf2 Atf5 Atf6b Atic Atl2 Atn1 Atp2b1 Atp2b2 Atp6ap1 Atp6ap2 Atp6v1c1 Atpaf2 Atxn1 Auts2 Avpi1 AW551984 B2m B4gat1 Baalc Bag4 Bag5 Baiap2 Bbc3 Bcan
Bcap31 Bcas1 Bckdhb Bcl11b Bcs1l Bdh2 Bex1 Bglap2 Bhlhe22 Blcap Bloc1s1 Blvrb Bmi1 Bmp1 Bmp4 Bnip2 Bnipl Bola2 Brcc3 Brd9 Brdt Brinp1 Brinp2 Brinp3 Brk1
Brms1 Brox Brsk1 Brwd1 Bscl2 Bsph1 Btg3 Btk C1qa C1qc C1qtnf12 C4b Cacna1h Cacna2d3 Cacnb2 Cacnb3 Cacng2 Cacng3 Cadm3 Caln1 Camk1d Camk2a Camk2b Camk4 Camkk1
Camkk2 Camkv Cap1 Capg Capn5 Carhsp1 Carnmt1 Casd1 Cask Casp1 Cblc Cbx8 Ccdc181 Ccdc85b Ccdc88a Ccl25 Ccl3 Ccl4 Ccm2 Ccno Ccr6 Ccs Cct7 Cct8 Cd14
Cd151 Cd4 Cd47 Cd52 Cd63 Cd74 Cd82 Cd84 Cdc37l1 Cdc42ep3 Cdc5lrt1 Cdh13 Cdh2 Cdh4 Cdh7 Cdin1 Cdk10 Cdk12 Cdk14 Cdk19 Cdk2ap1rt Cdk5 Cdk8 Cdkn1c Cdpf1
Cdr2 Cebpb Cela1 Celf1 Cenpl Cenpn Cep19 Cers2 Cers4 Cfap206 Ch25h Chat Chchd5 Chga Chgb Chkb Chmp1b Chmp2a Chodl Chst1 Chuk Ciao2b Ciart Cirsr Cish
Clcn2 Cldn10 Cldn23 Cldn5 Cldnd1 Clec7a Clic4 Clip4 Cln3 Clock Clp1 Clptm1 Clspn Cmc2 Cnih1 Cnih2 Cnr1 Cnst Cntnap2 Coa8 Cobl Col16a1 Col4a2 Colgalt2 Copg1
Cops7a Coq7 Coro1a Coro2b Cotl1 Cox16 Cox19 Cox20 Cox5a Cox7a2 Cplx2 Cpne2 Cpne4 Cpne5 Cpne9 Crhbp Crkl Crtc1 Csdc2 Csf1 Csf1r Csf3r Csnk1d Csnk1g2 Csrnp3
Cst7 Ctf1 Ctnnd2 Ctse Ctsh Ctss Ctsz Ctxn1 Cuedc2 Cuta Cx3cl1 Cxcl16 Cyb5a Cyb5d2 Cyb5r1 Cyb5r2 Cyb5r3 Cyba Cygb Cyp46a1 Cyrib Dab1 Dact2 Dbi Dbp
Dclk1 Dclk3 Dcph1 Dctd Dctn2 Dctn3 Dcx Ddit3 Ddit4l Ddr1 Ddt Ddx21 Ddx49 Deptor Dgat2 Dgka Dgkb Dgkg Dgkh Dgkz Dguok Dhdh Dhrs1 Dhrs7 Dhx15
Dhx35 Dhx36 Dhx57 Dido1 Diras2 Dld Dleu7 Dlg2 Dlg4 Dlgap2 Dlgap3 Dlgap4 Dlk2 Dlx2 Dmkn Dmtf1 Dmtn Dmwd Dnai4 Dnajc10 Dnajc15 Dnajc2 Dock4 Dok3 Dpcd
Dpep2 Dph3 Dpm1 Dpp9 Dpy30 Dpysl5 Drd1 Drd2 Drosha Dsp Dstn Dtd1 Dtnb Dus1l Dusp1 Dusp14 Dusp16 Dym Dync2i2 Dyrk1b E2f6 Ebna1bp2 Ebpl Ece1 Ecel1
Echdc2 Eci3 Edem2 Eed Eef1b2 Efcab14 Egln3 Eif2ak2 Eif2d Eif3a Eif3b Eif3i Eif4ebp1 Elapor1 Elf1 Ell Elmo1 Elp2 Emc1 Emc3 Emcn Emilin2 Eml5 Emp1 En2
Enc1 Enpp1 Enpp6 Ensa Entpd2 Entpd5 Entpd6 Eola1 Epc1 Epha7 Ephb1 Ephb6 Ephx1 Epm2aip1 Epop Epor Ercc3 Ercc8 Erf Ergic1 Erlin1 Etfa Etfdh Etfrf1 Evi2a
Exosc10 Exosc4 Extl1 Ezh2 Faah Faf1 Fah Fahd2a Fam110b Fam117a Fam131b Fam168b Fam171a1 Fam184b Fam185a Fam241b Fam3c Fam50a Fam78a Fam98c Fancd2 Fastkd5 Fbf1 Fbl Fblim1
Fbln1 Fbrsl1 Fbxl15 Fbxl5 Fbxo16 Fbxo31 Fbxo32 Fbxw5 Fbxw8 Fcf1 Fcgr2b Fchsd1 Fgf1 Fgfr1op2 Fgfr3 Fgr Fibcd1 Fip1l1 Fjx1 Fkbp11 Fkbp14 Fkbp2 Fktn Flcn Flot1
Flot2 Flrt1 Flrt3 Fmc1 Fn3k Fnta Foxo1 Foxp1 Foxp2 Foxq1 Frat2 Fscn1 Fst Fstl4 Fstl5 Fubp3 G3bp2 Gabrd Gamt Gap43 Gapdhrt2 Gas7 Gatad1 Gatb Gba2
Gbx2 Gca Gcnt2 Gdf10 Gdi1 Gdnf Gdpd5 Gfap Gfod1 Gfus Ggact Ggnbp2 Ghr Gimap1 Ginm1 Gipc2 Git1 Gkap1 Glb1 Gldc Glyctk Gm2a Gmpr Gnai2 Gnao1
Gnaq Gnas Gnb1l Gnb2 Gnb5 Gng11 Gng7 Gnl1 Gnl3l Gns Golm2 Golt1a Gosr1 Got1 Gp1bb Gpcpd1 Gpm6a Gpr108 Gpr12 Gpr139 Gpr153 Gpr158 Gpr27 Gpr3 Gpr6
Gpr83 Gpr84 Gpr85 Gprasp1 Gprin1 Gprin3 Gps1 Gpx6 Gpx8 Grb14 Gria1 Gria3 Grik5 Grin1 Gripap1 Grm1 Grm8 Grn Gsdmd Gsk3b Gspt2 Gsta13 Gsto1 Gtf3c4 Gtf3c6
Gtpbp3 Gucd1 Gusb Gzmm H2ac21 H2bc15 H2bc21 H2bc6 H2bc9 Hacd2 Hadhb Hap1 Hbegf Hdac1 Hdac5 Hdgfl2 Hdlbp Heatr3 Hebp1 Hecw2 Hemk2 Herc4 Hes5 Hexa Hexb
Hexim1 Hey1 Hibadh Hid1 Hint1 Hirip3 Hk2 Hmgn5 Hnrnpc Hnrnph2 Homer1 Hoxc11 Hoxc6 Hpca Hps6 Hras Hrh2 Hrh3 Hrk Hs3st3a1 Hsd3b7 Hsp90aa1 Hsp90ab1 Hspa2 Hspa4l
Hspa8 Hspb6 Hspd1 Htr1b Id1 Id3 Ido1 Ids Ier5l Ifi27l2b Ifit2 Ifitm2 Ifngr2 Ift27 Ift52 Igbp1 Igf2bp2 Igfbp4 Igfbp6 Igsf21 Igsf3 Igsf9 Ik Ikzf5 Il17rc
Il33 Il4i1 Immp2l Imp3 Inf2 Ing2 Inha Inhba Inhbb Inka2 Inpp4a Insig1 Insig2 Insl5 Insl6 Insm1 Insyn1 Insyn2b Ints9 Ippk Iqgap2 Iqsec2 Irf2 Irf3 Irf5
Irf8 Irf9 Irx5 Iscu Isyna1 Itga5 Itga9 Itgb4 Itgb5 Itpr1 Itsn1 Ivns1abp Jak1 Jkamp Jmjd6 Josd1 Jph3 Jph4 Kalrn Kank1 Katnb1 Kazald1 Kazn Kcnab1 Kcnb1
Kcnc1 Kcnd2 Kcnh1 Kcnh3 Kcnip2 Kcnip3 Kcnj4 Kcnk1 Kcnk13 Kcnk2 Kcnmb4 Kcnq2 Kcnq5 Kcns2 Kcnt1 Kctd10 Kctd6 Kdm3a Kdm4b Kdm4c Khk Kif1b Kif5c Klc1 Klc4
Klf16 Klf9 Klhdc4 Klhl22 Klhl6 Klk6 Kmt5c Krcc1 Krit1 Krr1 Krt10 Krt25 Krt9 Ky Kyat3 Lama2 Lamb3 Lamp2 Laptm4b Laptm5 Lars2 Ldah Leng1 Lgals3 Lgals3bp
Lgals8 Lgi2 Lhfpl2 Lima1 Lin54 Lin7b Lingo1 Liph Lmo2 Lmo3 Lmtk2 Loxl1 Lpcat4 Lpl Lrig3 Lrp11 Lrp12 Lrp4 Lrrc1 Lrrc20 Lrrc41 Lrrk2 Lrrn3 Lrrtm1 Ltk
Luc7l3 Lurap1l Ly6e Ly6h Ly86 Lyar Lynx1 Lypd1 Lypla2 Lysmd2 Lyzl4 Lzts2 Lzts3 Macrod1 Madd Maged1 Maged2 Magi1 Mak Man1b1 Man2a2 Man2b1 Man2b2 Map3k12 Map3k14
Mapda Mapk4 Mapk8ip1 Mapk9 Mapkapk2 Mapre1 Marchf4 Marchf6 Marcks Marcksl1 Mark2 Mas1 Mat2a Matn4 Matr3 Max Mbp Mbtps1 Mchr1 Mcl1 Mcts1 Mdga2 Mdh1 Mdh1b Mecp2
Med1 Med7 Med8 Mettl17 Mfge8 Mgarp Mgat4b Mgat5b Mgll Mgp Mib1 Micu2 Mien1 Mif4gd Miga2 Mindy1 Mindy3 Mis18a Mkln1 Mknk2 Mlf2 Mlst8 Mmab Mmd2 Mme
Mmp16 Mmp2 Mmrn2 Mns1 Mocos Mogat2 Morf4l1 Mospd1 Mpdz Mpp3 Mprip Mrm1 Mro Mrpl22 Mrpl24 Mrpl48 Mrpl49 Msantd1 Msl1 Mslnl Msmo1 Msrb1 Msrb2 Mtcl1 Mterf3
Mtmr1 Mtor Mtx1 Mxra8 Mybl2 Myd88 Myl12b Myl6b Mylk Myo18a Myo1f Myo3b Myo5a Myo6 Myrip Myt1l Myzap Mzf1 N4bp2 N4bp2l1 Nacad Nagk Nap1l3 Nap1l5 Napa
Nat1 Nat14 Nav1 Naxd Ncan Ncbp2 Nde1 Ndn Ndufc2 Necab1 Nectin3 Nedd4 Nedd9 Negr1 Nelfb Net1 Neto1 Nfatc1 Nfe2l3 Nfib Nfs1 Nfx1 Nfya Nfyc Ngef
Nhlrc2 Nhp2 Nicn1 Nin Nip7 Nit2 Nkx2-2 Nkx6-1 Nlrx1 Nmt1 Nnat Nod1 Nol3 Nol4 Nomo1 Nono Nop14 Nop9 Nos3 Npas2 Npc2 Npdc1 Nphp4 Npm3 Npr2
Nptx1 Npy Npy5r Nr1d1 Nr2f1 Nr2f6 Nrarp Nrep Nrgn Nrn1 Nrn1l Nsun2 Nt5c Ntm Ntrk3 Nucb1 Nudt12 Nudt19 Numbl Nup133 Nutf2 Nxpe4 Nxt2 Odf4 Ogfrl1
Olig1 Onecut2 Oprd1 Oprk1 Oprl1 Os9 Osbp2 Oser1 Osmr Otof Otud7a Otud7b Otx1 Ovgp1 P2rx4 P2ry13 P2ry6 P3h3 P4ha1 Pabpc1 Pafah1b1 Pafah1b3 Palm Pan2 Paox
Pard6a Parp1 Parp6 Pars2 Parva Pbx1 Pbx2 Pbxip1 Pcbd2 Pcdh10 Pcdh17 Pcdhb16 Pcdhb18 Pcdhb19 Pcdhb2 Pcdhb20 Pcdhb3 Pcdhb7 Pced1a Pcf11 Pcna Pcnx2 Pcolce2 Pcsk2 Pcsk9
Pcyt1b Pde10a Pde1b Pde2a Pde4d Pde4dip Pde7b Pdhb Pdia3 Pdik1l Pdp1 Pdpk1 Per1 Pex11b Pex12 Pex14 Pfn2 Pgls Pgrmc1 Phactr1 Phactr4 Phax Phex Phf24 Phf7
Phldb1 Pid1 Pik3r2 Pinlyp Pip5k1a Pitpnb Pitpnm2 Pitpnm3 Pja2 Pkd2l1 Plau Plcd4 Plcg2 Plch2 Pld3 Pld4 Plec Plekha5 Plekha8 Plekhb1 Plekhg4 Plekhg5 Plekhm3 Plk2 Plpbp
Plppr1 Plppr2 Plvap Plxdc1 Plxna2 Plxnd1 Pmepa1 Pmm2 Pmpcb Pms2 Pnck Pnma3 Poglut1 Polr1f Polr3k Pon2 Pon3 Popdc3 Por Porcn Pou3f1 Pou3f3 Pou4f1 Ppargc1b Ppfia3
Ppfibp2 Ppl Ppm1d Ppm1f Ppp1ca Ppp1r16a Ppp1r16b Ppp1r1a Ppp1r1b Ppp1r26 Ppp1r37 Ppp1r9a Ppp1r9b Ppp2r5c Ppp2r5d Ppp3r1 Ppp4r3b Ppp4r4 Ppp6r1 Ppp6r3 Pptc7 Pradc1 Prcp Prdm4 Prdx4
Prelp Prima1 Primpol Prkar1b Prkcb Prkce Prkch Prkcz Prkd3 Prkg2 Prmt2 Pros1 Prox1 Prpf3 Prpf40a Prr13 Prrc1 Prrt1 Prrt3 Prss8 Prxl2b Psd2 Psma3 Psmb10 Psmc4
Psme1 Ptbp1 Ptgs1 Pthlh Ptp4a2 Ptpdc1 Ptpn11 Ptpn5 Ptpra Ptpre Ptprr Ptpru Pttg1ip Pwwp2b Pxdc1 Qpct Rab13 Rab15 Rab29 Rab3d Rab40c Rab5c Rab6a Rabggta Rad9b
Radil Raly Ramp1 Ranbp1 Rangap1 Rangrf Rap1b Rap1gap Rapgef1 Rapgefl1 Rarb Rasgef1b Rasgef1c Rasgrf1 Rasgrp1 Rasl10a Rasl10b Rasl11b Rassf4 Rb1 Rbbp6 Rbbp7 Rbck1 Rbm11 Rbm43
Rbm4b Rbms1 Rbms2 Rbmx Rbx1 Rcan2 Rcan3 Rcl1 Rdh12 Rdh14 Rdm1 Recql5 Reep1 Rell1 Rem2 Renbp Rep15 Repin1 Rerg Rev3l Rfc5 Rfng Rftn2 Rfx2 Rgcc
Rgl2 Rgmb Rgs1 Rgs12 Rgs14 Rgs4 Rgs7 Rgs7bp Rgs9 Rhbdf1 Rhobtb2 Rhoj Rhot2 Rilp Rilpl1 Rin1 Rin2 Riok1 Ripor1 Rlim Rmdn3 Rmnd5b Rnasek Rnf103 Rnf207
Rnf8 Rngtt Rnpep Romo1 Rpap2 Rpgrip1l Rpl10-ps3 Rpl13a Rpl22 Rpl23 Rpl38 Rpl39 Rpl3l Rprd1b Rprm Rps3 Rps6ka4 Rps6ka5 Rps6kl1 Rreb1 Rrp12 Rspo1 Rspo3 Rsrc2 Rtl8a
Rtn2 Rundc1 Rundc3a Ruvbl1 Rxrb Rxrg Ryr1 Ryr3 S100a1 S100a11 S100a13 S100a6 S100b Samd14 Samsn1 Samtor Sap30 Saraf Sat1 Sat2 Satb1 Sav1 Sbno1 Sbsn Scamp1
Scamp2 Sccpdh Schip1 Scmh1 Scn2b Scn4b Scrn1 Scube3 Sec11c Sec13 Sec14l1 Sec14l3 Sec61a2 Sec61b Sec61g Selenon Sema4a Sema6b Sema7a Senp5 Sephs1 Septin3 Septin5 Serinc1 Serpine2
Serping1 Setd1a Setd1b Sez6 Sfi1 Sfxn1 Sgip1 Sgk3 Sgtb Sh3bgrl Sh3bgrl3 Sh3glb1 Sh3rf2 Sh3rf3 Sh3yl1 Shank3 Shc1 Shc3 Shf Shfl Shh Shisa2 Shisa7 Sipa1l1 Sirt1
Sirt2 Sirt7 Siva1 Skap2 Slain2 Slamf9 Slc10a4 Slc11a1 Slc11a2 Slc12a5 Slc14a1 Slc16a6 Slc17a8 Slc18a3 Slc1a2 Slc25a1 Slc25a25 Slc25a33 Slc25a37 Slc25a38 Slc25a5 Slc35b3 Slc35f3 Slc35f4 Slc38a10
Slc39a6 Slc40a1 Slc44a1 Slc45a3 Slc46a1 Slc4a2 Slc5a6 Slc6a6 Slc8a2 Slc8a3 Slc9a1 Slitrk6 Slmap Smad1 Smad3 Smarca1 Smarcd1 Smarcd3 Smg5 Smim1 Smim7 Smoc1 Smpd1 Smpd3 Smu1
Smyd3 Smyd4 Smyd5 Snap23 Snrnp25 Snrnp35 Snrpb Sntb2 Sntg2 Snx10 Snx16 Soat1 Socs2 Socs3 Socs7 Sohlh1 Sorbs2 Sorcs2 Sorcs3 Sorl1 Sort1 Sowahb Sox12 Sox18 Sox21
Spata2l Sphk2 Spire1 Spp1 Sppl2b Spred2 Sprr3 Sptb Sptbn2 Srebf2 Srf Sri Srm Srp9 Srpk1 Srrt Srxn1 Ss18 Ssbp3 Ssbp4 Ssr4 Sstr5 St3gal5 St8sia2 Stam2
Stambpl1 Stard10 Stat1 Stat3 Stip1 Stmn2 Strip1 Strip2 Stx18 Stx8 Stxbp6 Sumo2 Sv2a Syn1 Syndig1l Syne1 Syne4 Synrg Syp Syt12 Syt9 Sytl2 Szrd1 Tada2a Taf9b
Tagap Tatdn2 Tax1bp3 Tbc1d10c Tbc1d20 Tbca Tbcb Tbxas1 Tceal1 Tceal3 Tceanc2 Tcerg1 Tcf12 Tcp1 Tctn3 Tdg Tdrp Tef Tenm4 Terf2 Tex261 Tex9 Tfb2m Tgfb1i1 Thbs2
Them6 Thsd4 Tiam1 Tiam2 Timm44 Timp1 Timp3 Tjp2 Tlcd1 Tle1 Tle2 Tle6 Tlk1 Tlnrd1 Tlr2 Tmcc3 Tmco6 Tmed3 Tmed4 Tmed8 Tmem107 Tmem114 Tmem121b Tmem126b Tmem130
Tmem134 Tmem138 Tmem143 Tmem150a Tmem158 Tmem176b Tmem179 Tmem184c Tmem201 Tmem223 Tmem229b Tmem253 Tmem267 Tmem38a Tmem42 Tmem43 Tmem53 Tmem68 Tmem91 Tmem94 Tmem9b Tmod1 Tmod2 Tmprss9 Tmsb10
Tmsb4x Tmub1 Tmx4 Tnfrsf13c Tnfrsf25 Tnfrsf4 Tnnc1 Toe1 Tomm6 Top1mt Top3b Tor3a Tpbg Tpm2 Tpm3 Tpm4 Tpmt Tpst1 Tpst2 Tra2a Traf6 Traip Tram1 Trappc3 Trem2
Trib3 Trim3 Trim54 Trim72 Trip12 Trit1 Trmt10a Trmt2b Trmt61a Trnp1 Trpc3 Trpc4 Trub2 Tsc22d1 Tsen15 Tsga10 Tsn Tspan14 Tspan6 Tspan7 Tspo Ttc19 Ttc3 Ttc4 Ttc8
Ttl Ttll11 Ttyh1 Ttyh3 Tuba1a Tuba4a Tubb2b Tufm Txndc12 Txnl4a Txnrd1 Tyro3 Tyrobp U2surp Uba3 Ubap2 Ubap2l Ube2l3 Ube2q1 Ubl5 Ublcp1 Ubqln4 Ubxn1 Ubxn2a Ubxn6
Uchl5 Umps Unc5a Unc93b1 Upb1 Usp12 Usp16 Usp2 Usp28 Usp5 Vamp7 Vat1 Vav1 Vbp1 Vdac1 Vdac3 Vdr Vezf1 Vezt Vim Vkorc1 Vkorc1l1 Vps33a Vps36 Vps37b
Vps37d Vti1a Vti1b Vwa5b2 Wdr33 Wdr45b Wdr54 Wdr6 Wdr76 Wipf1 Wnk4 Wnt7a Wnt7b Wsb2 Wt1 Wwc1 Xkrx Xpa Xrcc2 Yaf2 Yif1a Yme1l1 Zbtb17 Zbtb18 Zbtb8a
Zcchc3 Zcchc8 Zdhhc13 Zdhhc17 Zdhhc4 Zfand6 Zfas1 Zfhx2 Zfp30 Zfp37 Zfpm1 Zhx1 Zmpste24 Zmym3 Zmynd8 Znhit2 Zp1 Zxdc Zyx

Gene set: Expression In Striatum Of 7 Mon BACHD-deltaN17 HD Mice GSE64386
Study: GSE64386
